Organism: Homo sapiens
Source: Enrichr library LINCS L1000 Chem Pert
Set type: genes differentially expressed after treatment with a drug or compound
Resource: https://clue.io/

Up-regulated or higher (120):
JPT2, ASMTL, BAP1, NREP, GPR22, LHPP, DCLK1, GNAT1, ATXN2L, PRY, PKP3, TWF2, OR10H2, CTBP1, LYRM1, ARHGAP19, UBE2C, HNRNPAB, COPZ2, PRKAG2, IL16, ICAM3, POLG2, CALM3, ERG,
CD84, ALDH3A1, BBX, C2orf42, CHMP1B, RBMX, CEP72, PRCP, NOSIP, BSPRY, CCDC59, ARHGAP33, EIF2B3, GLP2R, ATP11A, AK2, GMCL1, FN1, ADH5, CASP10, ST3GAL6, ITGB3, INTS3, CCR9, CEP85,
TCERG1, AP1M2, CDK8, UTP14A, ARL6IP1, APOE, GULP1, SH3BP5, DGCR11, CD93, ACSBG1, AASS, C11orf71, ADRA2A, AKAP8L, LAP3, CCL25, AMDHD2, CACNG4, TMEM97, CDHR1, HLTF, MPIG6B, DERA, DICER1,
ERLIN1, DSG2, ARHGEF3, HNF4G, NFATC3, CNPY2, HSD17B11, PNLIPRP2, PMM2, ATG9A, HOMER2, FAH, HSP90B1, COL1A1, AP2S1, DUSP5, CORO1A, HEMK1, CEP76, CAPZA2, ZNF586, SOX11, BCLAF1, PTK2B, KAT7,
HOXA1, EPOR, CACNG5, ARL4C, AKR1B1, CENPS, EDEM3, FAM149B1, MELK, PSMD9, CDV3, REEP5, GABRB3, ARHGAP22, GPR107, GNAI3, MNAT1, HLF, NR2F6, AQP1

Down-regulated or lower (37):
AUP1, BAMBI, BMAL1, CACNA1I, CACNA1S, CASP3, CCDC33, CNIH1, COPB2, CSGALNACT2, DAXX, DBI, DNPH1, EHBP1, EIF2B1, EYA2, FCER2, GATA3, GH1, GNA12, H2AC16, HIF1AN, IFI16, IGF2R, ITCH,
JMJD6, MAPKAPK2, PAH, PRKCD, RECK, RLBP1, SLC25A14, SLF2, STAT5B, TALDO1, TANC2, TLE1

Gene set: CPC013 HT29 6H-BRD-K69852452-10.0
